Gene set: Aprepitant_SNU-1
Species: Homo sapiens
Database: Harmonizome dataset Tahoe Therapeutics Tahoe 100M Perturbation Atlas
Description: Aprepitant perturbation in SNU-1 cell line (Tahoe Therapeutics)
Set type: drug perturbation
Association: gene-drug perturbation associations by differential expression of gene following drug perturbation
Measurement: gene expression by RNA-seq

Increased expression (100):
SCD, GOLGA4, ANK2, EEF1A1, TMEM41B, PDGFC, ADAM10, GNPDA1, ZFAND3, RTN4, PABPC1, FLNB, ITGB1, DSCAM, MINDY2, GBE1, ZNF292, ERO1A, TTC3, CAMTA1, ADAM9, EXT1, PICALM, ELOVL5, EPRS1,
SBF2, SEC31A, BNIP3, CD47, KDM6A, CRIM1, COG5, VCL, ANKRD11, RUSC2, TXNRD1, JMJD1C, SAMD4A, MAP3K2, MGAT5, PALS1, RBPJ, PPP3CA, ZNF608, NUP58, IARS1, EML4, ASXL1, INPP4B, FNIP1,
SREBF2, ENO1, SERPINB1, RALGAPA2, MAP3K14, HSPA9, IBTK, TMEM65, DIAPH2, EIF4B, TBL1XR1, PPP1R15A, LSM14A, SPTAN1, SMNDC1, SLC35A3, NCEH1, LUC7L2, TMSB4X, NBAS, HIVEP2, CAMSAP2, COPA, CEP192, CYP51A1,
SLC7A11, PGM3, MT2A, CTNND1, SFPQ, RHBDD1, PPP2R5E, LPP, EPB41, CNOT6L, ZMYM2, SQSTM1, CAMK1D, RBMS2, PLK2, KIF5C, ANKRD12, ZCCHC7, SEC23A, RARS1, METTL15, COG6, HUWE1, GLS2, SLC38A2

Decreased expression (100):
PKM, CPED1, B3GALT1, BMP10, FOXP1, DLG1, RBMS3, HSP90AA1, GLI3, HDAC9, RPS6, RPS8, ACTG1, PTMA, RPS5, ALDH1A2, PDE4B, HSPB1, CCND1, RPLP1, MYO5C, NAV2, NAP1L1, SEMA3A, DIAPH3,
KDM3A, SLC1A3, RPS24, CUX1, KPNB1, RPL37A, ARL6IP1, ZNF438, ZMYND8, STAT1, HSPD1, PTPRG, CALM1, EIF4G3, MICAL2, SP100, ARID4B, RPL35A, RPL7A, ARL4C, HSPH1, ZNF207, AHNAK, RPL19, RPL4,
BZW2, HNRNPD, EBNA1BP2, RPS16, KIF5B, DDX5, RPS23, LOC102724023, MACROD2, RPS20, YWHAB, GALNT5, RPS19, TAF1D, RPS10, CAMKMT, GNAS, PARP14, SCLT1, RACK1, IFI6, TNFRSF11B, VIM, PKP4, RPL30,
S100A4, IFI16, FN1, SLC25A6, RIGI, BPTF, EHBP1, PRKDC, MDM2, PRRC2B, NUCKS1, LARS1, PDE7B, WWOX, NUP153, CRPPA, ROCK2, PRPF40A, TUBB4B, CCT4, RTN3, RPL23, BCOR, PPM1L, EXOC4
